Organism: Mus musculus
Source: Enrichr library RNA-Seq Disease Gene and Drug Signatures from GEO
Set type: genes differentially expressed between conditions of a GEO RNA-seq study
Resource: http://www.ncbi.nlm.nih.gov/geo/

Up-regulated or higher (496):
Bltp2, Creb5, 9530068E07Rik, Aars1, Abi2, Abr, Acly, Aco2, Acvr2a, Adam23, Adcy1, Add1, Adgrl1, Adgrv1, Adnp, Agap1, Ago2, Akt3, Alcam, Aldoa, Alkbh5, Amd-ps3, Anapc1, Ank2, Ank3,
Ankfy1, Ankrd11, Ankrd40, Ap2a2, Ap2b1, Ap3d1, Apba1, Arfgef1, Arhgap35, Arid1a, Arnt2, Arrb1, Arrdc3, Asap1, Asns, Aspm, Asxl3, Atn1, Atp1a3, Atp1b1, Atp6v0a1, Atxn7l3b, B230219D22Rik, B3gnt5, Birc6,
Bmpr2, Bptf, Brd2, Brd4, Bsn, Cracd, Cacna1b, Cadm3, Camta1, Canx, Cbl, Cbx5, Ccdc50, Ccnt2, Cdc42bpb, Cdc42se2, Cdk6, Cds2, Cdv3, Celf2, Celsr1, Celsr2, Cenpf, Cep170, Cers6,
Chgb, Chl1, Cic, Ckap5, Clcn5, Clstn1, Clstn2, Cltc, Clu, Cmip, Cnot6, Col12a1, Col18a1, Copa, Cp, Csf1, Csnk1a1, Csnk1d, Ctdsp2, Ctnnb1, Cux1, Cwc22, Cyp1b1, Daam2, Dag1,
Dcaf7, Dclk1, Dctn1, Dcx, Ddx6, Dgkk, Dhx9, Dicer1, Dlst, Dnmt1, Drosha, Dst, Dync1h1, Dynll2, Ednrb, Eef2, Eftud2, Eif1, Eif3c, Eif4g2, Eif4g3, Elmo2, Enc1, Enpp5, Ep400,
Ephb2, Erc1, Extl3, Ezr, Fam168b, Fat1, Fat3, Fat4, Fdft1, Fdps, Fem1b, Fgfr1, Fkbp9, Fn1, Fndc3b, Fras1, Ftl1, Fus, Fut9, Fzd3, G3bp1, Gaa, Gabrb3, Galnt2, Gapdh,
Gars1, Glg1, Csnk2a1-ps3, Gm10052, Sap18b, Gm10163, Gm10182, Gm10259, Gm10600, Gm13167, Gm13237, Gm14308, Gm14391, Gm14434, Gm15459, Hectd4, Mtrnr2l7, Gm21092, Gm21769, Gm28438, Gm3883, Gm4631, Zfp968, Gm5641, Gm6483,
Rps27a-ps3, Gmps, Gns, Got2, Gprin1, Grin2b, Gtf2i, H3f3a, H3f3b, Hcfc1, Herc1, Herc2, Hipk2, Hmbox1, Hmgb2, Hmgb3, Hmgcr, Hmgn1, Hmgn2, Hnrnpa1, Hnrnpd, Hnrnpf, Hnrnpu, Hsp90ab1, Hsp90b1,
Hspa5, Hspg2, Htt, Huwe1, Idi1, Igf2bp3, Igsf9b, Ildr2, Iqsec1, Itgb8, Jak1, Jam2, Kat6a, Kbtbd11, Kcnq2, Khdrbs1, Kidins220, Kif1a, Kif1b, Kif21a, Kif26b, Kif3b, Klf6, Klhdc10, Klhl7,
Kmt2a, Kmt2c, Kmt2d, Kpna4, Kpnb1, Kras, L1cam, Lama1, Lamc1, Lamp1, Larp1, Lars2, Lasp1, Lmnb1, Lonrf2, Lpgat1, Lrp1, Lrrc8d, Macf1, Map1a, Map1b, Map3k9, Map4, Mapk1, Mapk1ip1l,
Mapk9, Mdc1, Mdk, Mecp2, Med13, Mex3a, Mib1, Mki67, Msi1, Msi2, Msmo1, mt-Nd4, mt-Nd5, mt-Nd6, Mt2, Mtss1, Mycbp2, Myh10, Myo5a, Myo9a, Nacc2, Nbea, Ncam1, Ncor1, Ncor2,
Ndst1, Nectin1, Nectin3, Nedd4, Neo1, Nes, Nf1, Nfe2l1, Nmt2, Notch1, Notch2, Notch3, Nras, Nrxn1, Nsd1, Nsd2, Ntn1, Ntrk2, Ntrk3, Nuak1, Odc1, Oga, Onecut2, Pabpc1, Pacs2,
Pafah1b1, Pak3, Pald1, Pank3, Parva, Pcdh7, Pcdhgc3, Pcgf3, Pclo, Pcm1, Pdia3, Pds5a, Peg10, Peg3, Phgdh, Pja2, Plagl1, Plxna1, Plxnb2, Pnoc, Podxl, Pogk, Polr2a, Pom121, Ppm1e,
Ppp2ca, Prpf8, Prrc2a, Prrc2b, Prrc2c, Psap, Psat1, Psd3, Psmd3, Ptch1, Pten, Ptk7, Ptp4a1, Ptpn14, Ptprd, Ptprf, Ptprs, Ptprz1, Rab11fip4, Rab3c, Rab5b, Rab6a, Rab6b, Rai1, Rangap1,
Raph1, Rbfox2, Ott, Rbm3, Rcan2, Rdx, Ret, Rimklb, Rims3, Rnf157, Rnf213, Rnf38, Robo1, Robo2, Rpl10-ps3, Rpl19, Rpl21, Rpl30-ps9, Rpl7a, Rps12-ps3, Rps12l1, Rps13-ps1, Rps2-ps10, Rps27, Rps8,
Rpsa, Rrm2, Rtn3, Rybp, Scamp5, Scarb2, Scg2, Sdc3, Sdk2, Sema6a, Serinc3, Sesn3, Sestd1, Setbp1, Setd2, Sez6, Sf3a1, Sfrp1, Sgpl1, Sh3pxd2b, Shisa6, Shroom3, Sike1, Skil, Slc16a6,
Slc1a2, Slc22a23, Slc39a7, Slc3a2, Slc43a2, Slc6a15, Slc7a1, Slc7a5, Slit1, Slit2, Slit3, Smarca4, Socs7, Son, Sort1, Spast, Spen, Spock2, Sptbn1, Srcap, Srgap1, Srgap3, Srp54a, Srrm2, St8sia2,
Stox2, Sulf2, Supt6, Syne2, Synrg, Tanc2, Taok1, Tbc1d16, Tdg, Tead1, Tenm3, Tenm4, Tet3, Thra, Thrap3, Timp2, Tln2, Tmem178b, Tmem181a, Tmod2, Tmx2, Tnks, Tnpo1, Tnrc6a, Tnrc6b,
Top2a, Tpr, Tpt1-ps3, Trim37, Trim44, Trio, Trrap, Ttc28, Ttc3, Tubb4b, Tulp4, Txnip, Uba52, Ubap2l, Ube2l3, Ubn2, Ubr4, Uggt1, Uhmk1, Unc13a, Usp22, Usp34, Usp5, Usp9x, Utrn,
Vamp2, Vangl2, Vcp, Vgf, Wdfy3, Wdr6, Wwc1, Xkr4, Xpo1, Xpr1, Ylpm1, Ywhag, Zc3h7b, Zdbf2, Zdhhc2, Zfhx4, Zfp609, Zfp704, Zfp706, Zmat3, Zmiz1

Down-regulated or lower (498):
Aamp, Abat, Abca1, Abcc5, Abcg1, Abcg2, AC149090, Acaca, Acsl3, Acta2, Actb, Actg1, Actn1, Actr1b, Adam19, Ahcy, Ahsa2, Ak1, Akap12, Akap6, Aldh1l1, Amd1, Anapc5, Anxa1, Anxa2,
Anxa3, Anxa5, Anxa6, Ap2m1, Aplp2, App, Arcn1, Arf4, Arhgap36, Arl5a, Arpc3, Atp13a2, Atp5f1b, Atp5mg, Atp5pb, Atp6v1d, Atrx, AW551984, Axl, Basp1, Bcar1, Bex3, Bmp1, Btg1, Bzw1,
Cacybp, Cadm1, Cald1, Calm2, Calm3, Calr, Calu, Camsap2, Cap1, Capns1, Caprin1, Carhsp1, Casd1, Casq1, Cavin1, Ccar1, Ccn1, Ccn2, Ccnd1, Ccnd2, Ccnd3, Ccng1, Cct3, Cct4, Cct5,
Cct7, Cd109, Cd24a, Cd81, Cdc42, Cdc50a, Cdk2ap1, Cdk4, Cfap36, Cfl1, Cfl2, Chchd2, Chd3, Ckb, Clcn3, Cnn1, Cnn2, Cnn3, Cnot1, Col1a1, Col1a2, Col4a1, Col4a5, Col5a1, Col5a2,
Copb1, Cops2, Cox7a2, Cox7c, Crk, Crmp1, Crym, Csde1, Csnk2a1, Csrp1, Ctnnd1, Cttnbp2nl, Cxadr, Rtl8a, Cycs, Nopchap1, Dbn1, Ddc, Ddr1, Ddx3x, Ddx5, Dhx15, Dnaja1, Dpysl5, Dstn,
Dynlt1b, Eef1a1, Eef1b2, Efr3a, Ehd1, Ehd4, Eif3b, Eif3j2, Eif4a-ps4, Eif4a1, Eif4e, Eif5a, Elavl2, Elavl4, Eloc, Elovl5, Eno1, Esd, Esyt1, Ets1, Ewsr1, F3, Fabp7, Fads1, Fads2,
Fam171a2, Fasn, Fbln2, Fermt2, Fgfbp3, Fhl1, Flna, Flnb, Flnc, Fscn1, Ftsj3, Fxr2, Fyttd1, Gabarap, Gap43, Gask1b, Gdi2, Gfra1, Glipr2, Glud1, Gm10076, Gm10123, Erhrt-ps, Gm10175, Gm10240,
Rps18-ps6, Gm10275, Gm10705, Atp6-ps, Rps18-ps5, Uba52rt, Gm12191, Gm13370, Gm14410, Zfp1009, Gm15093, Gm15500, Gm2026, GM20390, Gm28439, Gm28661, Gm29216, Zbed6, Gm45038, Gm4724, Gm6344, Rps7-ps3, Gm6863, Gm7336, Gm8113,
Gm9531, Gm9794, Gm9843, Gnas, Gosr2, Gprasp1, Gpx1, Gria2, H2az1, H3f3c, Hap1, Hbegf, Hdac1, Hdac2, Hdlbp, Hk2, Hmgb1, Hnrnpa3, Hnrnph1, Hsp90aa1, Hspa8, Hspb1, Idh1, Ifitm3, Igfbp2,
Igfbp5, Il1rap, Inpp5f, Ipo5, Itgb1, Jpt1, Kif5b, Kpna2, Laptm4a, Laptm4b, Lbh, Ldha, Leng8, Lgals1, Lgals3, Lifr, Lmna, Loxl2, Lpcat3, Luc7l3, Lynx1, Maged1, Magee1, Map9, Mapk6,
Marcks, Marcksl1, Mat2b, Mcam, Mest, Mfap1b, Mfsd2a, Mmp2, Morf4l1, Msn, mt-Atp6, mt-Co1, mt-Co2, mt-Co3, mt-Cytb, mt-Nd1, mt-Nd2, mt-Nd3, Mtch1, Myadm, Myl12a, Myl6, Myl9, Nap1l1, Ndufab1,
Nefl, Nefm, Nid1, Nisch, Nme2, Nnat, Nono, Npc2, Npm1, Nrep, Nrg1, Nt5dc2, Nxf1, Oat, Ogt, Otud6b, P4hb, Palld, Pcbp4, Pdha1, Pdlim5, Pdlim7, Pdpn, Pea15a, Pebp1,
Pfkp, Pfn1, Pgd, Pgk1, Phlda1, Phldb2, Pkia, Pkm, Pld3, Plk2, Plod3, Plxna3, Pnisr, Pnn, Poglut1, Ppia, Ppip5k2, Ppp2r1b, Ppp2r2b, Prdx1, Prdx2, Prmt1, Prph, Psma3, Psmc6,
Ptma, Ptms, Ptov1, Rab11a, Rab1a, Rab5c, Rack1, Ran, Rbp1, Rcn2, Rec8, Reep1, Reg3b, Rgs8, Rhob, Rhoc, Rnf145, Rpl10, Rpl10-ps1, Rpl10a, Rpl11, Rpl13, Rpl13a, Rpl15, Rpl15-ps3,
Rpl17, Rpl18, Rpl18a, Rpl22, Rpl22l1, Rpl23, Rpl23a, Rpl24, Rpl26, Rpl27-ps3, Rpl3-ps1, Rpl30, Rpl31-ps8, Rpl35, Rpl35a, Rpl36, Rpl38, Rpl39, Rpl39-ps1, Rpl4, Rpl41, Rpl6, Rpl7, Rpl9, Rplp0,
Rplp1, Rpn1, Rps10, Rps12, Rps13, Rps13-ps2, Rps17, Rps19, Rps2, Rps21, Rps23, Rps23-ps1, Rps25, Rps26, Rps27a, Rps27rt, Rps28, Rps3a1, Rps3a2, Rps5, Rps6-ps4, Rps7, Rsrp1, S100a11, Sap18,
Sbno2, Scd1, Scd2, Sdcbp, Sec31a, Selenow, Serbp1, Serinc1, Serp1, Serpinh1, Sh3bgrl, Skp1, Slc25a1, Slc38a2, Slc38a4, Slc39a10, Slc39a6, Slc44a5, Slc6a6, Slitrk2, Sltm, Smarce1, Sncg, Snhg11, Snn,
Snrnp70, Snrpn, Snx10, Socs2, Spag9, Sparc, Spon1, Sptan1, Srebf1, Srrt, Srsf2, Srsf3, Srsf5, Ssb, Ssr3, Stmn1, Stmn2, Stmn3, Supt5, Sytl2, Tagln, Tagln2, Tbc1d1, Tceal8, Tceal9,
Tcp1, Tead2, Tecr, Tfrc, Thbs1, Thbs2, Timm23, Tln1, Tma7, Tmeff1, Tmem132a, Tmem254, Tmsb10, Tmsb4x, Tnc, Tnfaip1, Top1, Tpm1, Tpm2, Tpm3, Tpm4, Tpt1, Traf4, Trim28, Tspan3,
Tuba1a, Tuba1b, Tuba1c, Tubb2a, Tubb2b, Tubb3, Tubb4a, Uba1, Ubb, Ube2i, Uchl1, Ugcg, Vcam1, Vcl, Vezt, Vim, Ybx1, Yipf5, Ywhab, Ywhae, Ywhaq, Ywhaz, Zeb2

Gene set: SOD1 Astrocytes Overexpression 3 days GSE49023
Study: GSE49023
